# BC-30-IU38_10uM

Organism: Homo sapiens
Source: Harmonizome dataset NIBR DRUG-seq U2OS MoA Box Gene Expression Profiles
Set type: drug perturbation
Association: gene-drug perturbation associations by differential expression of gene following drug perturbation
Measurement: gene expression by RNA-seq

Dose=10uM, N-(6-chloro-9h-pyrido[3,4-b]indol-8-yl)-3-pyridinecarboxamide, Apoptosis Inducers;IKK-2 (IKK-beta) Inhibitors targeting CHUK, IKBKG (Novartis, 9949093)

Increased expression (36):
ATP6V0B, TGM2, KISS1, ITGB5, NPC2, RPL18A, SCG5, DDX41, KRT18, MYEOV, NNMT, ITPA, SAA2, CD59, NDUFAF8, MS4A15, RPLP2, TIMP1, AMIGO2, ID3, TRAP1, THBS1, DNPEP, PSMG3, CTSB,
FKBP1A, IGFBP7, FOXD1, HMGA1, LSM7, SPHK1, SEMA7A, GUK1, ARPC1B, TOX4, MMP9

Decreased expression (28):
- DHRS2 (dehydrogenase/reductase 2)
- TMSB4X (thymosin beta 4 X-linked)
- CPA4 (carboxypeptidase A4)
- TNNT1 (troponin T1, slow skeletal type)
- FTL (ferritin light chain)
- S100A10 (S100 calcium binding protein A10)
- RRM2 (ribonucleotide reductase regulatory subunit M2)
- HSPB1 (heat shock protein family B (small) member 1)
- MDK (midkine)
- CLU (clusterin)
- CRABP2 (cellular retinoic acid binding protein 2)
- JPT1 (Jupiter microtubule associated homolog 1)
- MAGED1 (MAGE family member D1)
- PDLIM1 (PDZ and LIM domain 1)
- S100A2 (S100 calcium binding protein A2)
- MARCKSL1 (MARCKS like 1)
- NCOA3 (nuclear receptor coactivator 3)
- ANXA2 (annexin A2)
- CDPF1 (cysteine rich DPF motif domain containing 1)
- GOLGA4 (golgin A4)
- CA12 (carbonic anhydrase 12)
- SPARC (secreted protein acidic and cysteine rich)
- STMN1 (stathmin 1)
- CEP78 (centrosomal protein 78)
- GSN (gelsolin)
- FSCN1 (fascin actin-bundling protein 1)
- KRT75 (keratin 75)
- DDAH2 (DDAH family member 2, ADMA-independent)

Link: https://pubchem.ncbi.nlm.nih.gov/compound/9949093
